(R)-Verapamil (hydrochloride)_LoVo
Homo sapiens, Harmonizome dataset Tahoe Therapeutics Tahoe 100M Perturbation Atlas

(R)-Verapamil (hydrochloride) perturbation in LoVo cell line (Tahoe Therapeutics)

Set type: drug perturbation
Association: gene-drug perturbation associations by differential expression of gene following drug perturbation
Measurement: gene expression by RNA-seq

Increased expression (100):
KRT18 KCNK1 MYO1E ABHD17C PKP2 RPS3 SERINC5 PRSS3 BCL2L1 RIMKLB TRIM2 AHCYL2 SLC7A11 FAT1 RPS4X RPS12 KLF6 HSPA8 ITPRID2 TNRC18 SLCO1B3 EXT1 KIF5B RPS8 PLEKHG1
YWHAG TBC1D8 EIF1 KLF3 SRP14 TPT1 RPL37A NCOA7 B4GALT1 RPL31 RPL12 SPTBN1 RACK1 B4GALNT3 TSPAN8 LDHA TXNRD1 CAB39 SQSTM1 ENO1 CDH17 PCDHB16 UGT1A6 RAD21 RAP1B
TNFRSF21 NFE2L2 MARS1 NT5C2 DUSP4 PELI1 SLC12A2 PRAG1 MICAL2 UBAP2L RPS29 P3H2 LUC7L2 ARHGAP29 MTUS1 TMTC2 NOSTRIN S100P SHROOM3 EPRS1 TMEM45B TSPAN3 NEDD4L NACA CANX
SRI ERRFI1 EFNA1 RSL1D1 IL6ST ATP10B NPM1 RPL18 EREG MX1 FTL RPS17 FBXL17 GOLM1 IFITM3 SMARCA5 ITGA2 GDA COX6C SLC7A1 NEK7 WWC1 MT2A SNX6 LRP6

Decreased expression (100):
GPRC5A, IL1RAPL1, ANXA2, THSD4, GMDS, PDE4D, PHLDA1, MSI2, ZCCHC7, RPS6KA5, F3, CALB1, ZSWIM6, HSP90B1, PABPC1, PCBP2, LRBA, P4HA1, PPFIBP1, PDIA3, IMMP2L, INTS6, HSP90AA1, MAML2, FHIT,
ESYT2, LGR5, RABGAP1L, ERC1, ERO1A, KMT2C, SRRM2, FRMD5, ITGB4, PTBP3, MCU, PPARG, FNDC3B, SBF2, PERP, NFIA, HMGA1, ZNF638, NPSR1, ACTG1, TBL1XR1, SEC31A, PKM, LMO7, MGAT5,
RPS6, BRWD1, GOLGA4, AOPEP, BRD2, NCOR2, SETD5, RBPJ, RBM25, KRT8, TMSB10, VMP1, CEACAM5, DENND1A, ZNF609, MPRIP, ARF4, SND1, PSD3, UBE2E2, FOXO3, RREB1, SVIL, ARIH1, LRPPRC,
HNRNPA1, ROBO2, USP3, EPS8, LOC112694756, NAB1, UBAP2, PIAS1, GLG1, BACE2, PTMA, POTEF, GCNT3, HERC4, ATP5F1B, PRELID2, TMEM165, PTPRB, EXOC4, CD55, ALCAM, BAZ2A, ACTN4, TAS2R14, FGD4
